Markers Of Oculomotor Nuclear Complex In Mesencephalon PMID22996553
Mus musculus, Enrichr library HDSigDB Mouse 2021

Study: PMID:22996553
Set type: gene signatures collected for Huntington's disease research
Resource: https://www.hdinhd.org/

Genes (45):
Acly Amdhd1 Bdkrb1 Bdkrb2 Cabp7 Calca Cartpt Cdhr1 Cyp24a1 Ecel1 Fat2 Gal Htr3a Lag3 Lrrc38 Lrrc52 Mcam Ncoa7 Onecut2 Onecut3 P2rx6 P2ry10 Palm3 Pdgfd Phox2b
Pmfbp1 Prph Rhobtb2 Rxrg Sema5b Slc18a3 Slc5a7 Slc7a14 Slit3 Stac Susd2 Syt2 Tmem200b Tmem207 Tmod1 Ttc22 Ttk Uts2 Uts2b Vat1l
